CRCGN015_MCF10A.WT.HP_24H:J12
Homo sapiens, Harmonizome dataset Carcinogenome Chemical Perturbation Carcinogenicity Signatures

tretinoin 11.14 um perturbation at 24 h in MCF10A.WT.HP (Carcinogenome)

Set type: small molecule perturbation
Association: gene-small molecule perturbation associations by differential expression of gene following small molecule perturbation
Measurement: gene expression by L1000 assay

Increased expression (38):
- HOXA5 (homeobox A5)
- HBA1 (hemoglobin subunit alpha 1)
- AGR2 (anterior gradient 2, protein disulphide isomerase family member)
- KLHL21 (kelch like family member 21)
- SMAD3 (SMAD family member 3)
- PDIA5 (protein disulfide isomerase family A member 5)
- FHL2 (four and a half LIM domains 2)
- MYLK (myosin light chain kinase)
- DNAJB1 (DnaJ heat shock protein family (Hsp40) member B1)
- NRIP1 (nuclear receptor interacting protein 1)
- TCEA2 (transcription elongation factor A2)
- EIF4EBP1 (eukaryotic translation initiation factor 4E binding protein 1)
- AXIN1 (axin 1)
- INPP4B (inositol polyphosphate-4-phosphatase type II B)
- PRKCD (protein kinase C delta)
- BAG3 (BAG cochaperone 3)
- SNX11 (sorting nexin 11)
- CASK (calcium/calmodulin dependent serine protein kinase)
- CBR3 (carbonyl reductase 3)
- RPP38 (ribonuclease P/MRP subunit p38)
- HERC6 (HECT and RLD domain containing E3 ubiquitin protein ligase family member 6)
- CENPU (centromere protein U)
- DSG2 (desmoglein 2)
- INPP1 (inositol polyphosphate-1-phosphatase)
- MICALL1 (MICAL like 1)
- HBB (hemoglobin subunit beta)
- PFN2 (profilin 2)
- IL1B (interleukin 1 beta)
- ALDH1A3 (aldehyde dehydrogenase 1 family member A3)
- THAP12 (THAP domain containing 12)
- PLSCR1 (phospholipid scramblase 1)
- PRPF18 (pre-mRNA processing factor 18)
- TASOR2 (transcription activation suppressor family member 2)
- MCUR1 (mitochondrial calcium uniporter regulator 1)
- SGCB (sarcoglycan beta)
- HOXA4 (homeobox A4)
- TMEM11 (transmembrane protein 11)
- MRPL42 (mitochondrial ribosomal protein L42)

Decreased expression (53):
- PSMB8 (proteasome 20S subunit beta 8)
- MSMO1 (methylsterol monooxygenase 1)
- COG7 (component of oligomeric golgi complex 7)
- TES (testin LIM domain protein)
- IARS2 (isoleucyl-tRNA synthetase 2, mitochondrial)
- PIK3C2B (phosphatidylinositol-4-phosphate 3-kinase catalytic subunit type 2 beta)
- S100A4 (S100 calcium binding protein A4)
- NUP85 (nucleoporin 85)
- PSMB9 (proteasome 20S subunit beta 9)
- NT5DC2 (5'-nucleotidase domain containing 2)
- TENT4A (terminal nucleotidyltransferase 4A)
- RGS2 (regulator of G protein signaling 2)
- ASGR2 (asialoglycoprotein receptor 2)
- SYNE2 (spectrin repeat containing nuclear envelope protein 2)
- SGK1 (serum/glucocorticoid regulated kinase 1)
- TIMP1 (TIMP metallopeptidase inhibitor 1)
- ZNF331 (zinc finger protein 331)
- NSUN5 (NOP2/Sun RNA methyltransferase 5)
- BID (BH3 interacting domain death agonist)
- INHBB (inhibin subunit beta B)
- POLR3E (RNA polymerase III subunit E)
- NPIPA6 (nuclear pore complex interacting protein family, member A6)
- TENM1 (teneurin transmembrane protein 1)
- HLA-E (major histocompatibility complex, class I, E)
- ITIH3 (inter-alpha-trypsin inhibitor heavy chain 3)
- ACAD10 (acyl-CoA dehydrogenase family member 10)
- KAT2A (lysine acetyltransferase 2A)
- ZNF544 (zinc finger protein 544)
- ZNF559-ZNF177 (ZNF559-ZNF177 readthrough)
- SMARCAL1 (SNF2 related chromatin remodeling annealing helicase 1)
- KDM8 (lysine demethylase 8 (putative))
- SCN9A (sodium voltage-gated channel alpha subunit 9)
- ANKZF1 (ankyrin repeat and zinc finger peptidyl tRNA hydrolase 1)
- PAFAH2 (platelet activating factor acetylhydrolase 2)
- ASGR1 (asialoglycoprotein receptor 1)
- ZNF175 (zinc finger protein 175)
- HLA-F (major histocompatibility complex, class I, F)
- RARS1 (arginyl-tRNA synthetase 1)
- LMBR1L (limb development membrane protein 1 like)
- ADAMTSL4 (ADAMTS like 4)
- MRPS7 (mitochondrial ribosomal protein S7)
- G3BP1 (G3BP stress granule assembly factor 1)
- ZNF573 (zinc finger protein 573)
- TMEM184C (transmembrane protein 184C)
- TMEM94 (transmembrane protein 94)
- PTPRK (protein tyrosine phosphatase receptor type K)
- TG (thyroglobulin)
- EXT1 (exostosin glycosyltransferase 1)
- WDR19 (WD repeat domain 19)
- BSN (bassoon presynaptic cytomatrix protein)
- DHX32 (DEAH-box helicase 32 (putative))
- PLPPR4 (phospholipid phosphatase related 4)
- WBP2 (WW domain binding protein 2)
